# Voriconazole_HepG2/C3A

Organism: Homo sapiens
Source: Harmonizome dataset Tahoe Therapeutics Tahoe 100M Perturbation Atlas
Set type: drug perturbation
Association: gene-drug perturbation associations by differential expression of gene following drug perturbation
Measurement: gene expression by RNA-seq

Voriconazole perturbation in HepG2/C3A cell line (Tahoe Therapeutics)

Increased expression (100):
IGF2, SERPINA1, SERPINE1, C3, ITGA2, APOB, ERRFI1, FN1, EEF2, GPAM, FAT1, SAMD4A, SVIL, ARHGAP9, VMP1, VCL, DSCAM, ITGAV, CEMIP2, JAG1, SKIL, HIVEP2, DHRS2, ACTR3, MATR3,
SLC2A3, LRRTM4, SMAD3, FTH1, ZNF644, ABCA5, HLF, MKI67, TNFAIP3, FNIP1, RTN4, SORT1, WAC, PRELID2, PPARD, GLS2, CENPF, MRTFA, FERMT2, PTBP3, ANXA5, PICALM, B4GALT5, HNRNPM, NCKAP1,
APLP2, POTEF, MED13L, ITGB1, HSP90AB1, ADAM9, ITGB5, DENND5A, ARHGEF12, NFKBIA, SPTBN1, ICAM1, CUL3, DCBLD2, MBNL2, MAN1A1, RALGAPA2, ENAH, HSPD1, CTNNB1, SPATS2L, PTK2, ACTN4, HS2ST1, PHLDA1,
ARID2, ARHGAP5, SOD2, CENPE, ANKRD1, TM9SF3, MYH9, NFAT5, DNMBP, FHIP1A, ARHGEF18, ARRDC3, PHF3, CNOT6L, VEGFA, NRIP1, ZFP36, KPNA4, BCL2L1, CNOT1, ANKRD17, FZD6, FILIP1L, CTNND1, SMURF2

Decreased expression (100):
AKAP12, TPT1, HSP90B1, EHBP1, GPC3, HSPA5, DDIT4, CP, PLCB1, MARCKS, RPS6, GMDS, APOA2, NPR2, ZBTB20, MAML2, GPC6, MT2A, FBF1, PTPRM, DLC1, SLC38A1, NAP1L1, EML4, NPAS2,
RPS24, GNAS, TMSB10, TFPI, ATP1B1, RPL12, FMNL2, TF, AHSG, RRBP1, RPL11, SRGAP1, CALR, ZMYND8, FRMD5, RPL31, ARID4B, TM4SF1, ENO1, ACSL4, ROBO1, FTL, TMEM123, RBM39, H1-0,
WDR45B, RPL34, UBE2D2, STAU1, ROCK2, PLOD2, RPS8, RPS27A, RPL23, TRIO, SOX5, NHSL1, ZFHX3, SCD, STAT1, RPL38, RPS29, OSBPL10, SLC16A3, PTMA, ARHGAP18, TAF1D, APOA1, CPE, STK17A,
RPLP2, NDRG1, TPM4, CHST15, LRRFIP1, EIF1, FAM13A, PTPRF, RNF213, LPP, PDIA3, HM13, IER3, CANX, PTTG1IP, HNRNPU, ZHX2, CALD1, GCLC, RNASET2, RERE, ERC2, RPS6KA3, RPS13, PNRC1
